Organism: Homo sapiens
Source: Enrichr library LINCS L1000 Chem Pert Consensus Sigs
Set type: genes differentially expressed after treatment with a drug or compound
Resource: https://maayanlab.cloud/sigcom-lincs/#/Download

Up-regulated or higher (246):
FDFT1, KDM5D, ACAT2, CEACAM5, DCPH1, CENPU, SMYD3, PRPS2, CDC45, LAMP5, SYT1, NNMT, AKAP7, DKK1, GJA1, SALL1, SLC16A4, LRP2, FXYD3, FLT1, CPB1, AKAP12, BCAS1, LGALS1, SPAG4,
MREG, RGS5, CLCN3, NTRK2, CLCA4, CFI, EPS8, NPY1R, BASP1, NRGN, TRAF5, GINS1, TFF3, STMN1, CXCL12, LY75, AK5, F2R, PRIM1, SLC38A2, IFT27, TMEM176B, TRIB2, TFPI, HEY1,
ENPP2, RAD23B, CDH6, DNAJA3, PCP4, PDGFD, ZFPM2, NXT2, SLC35A5, SCD, TSC22D3, DAB2, RRM2, TM4SF1, METTL9, MLPH, DHCR24, RAB33A, MCUB, PDZK1IP1, SH3BP4, CEACAM1, RAB15, WEE1, SPARC,
NPY, SPARCL1, CHN2, SERPINB9, GLIPR1, LMO2, OPN3, NDRG2, AGTR1, SORBS2, SYNE2, NETO2, VIM, PLAT, ANXA2, DUSP5, KCNE4, TSPAN5, PHACTR2, JUND, ENO2, SCGB1D2, LYZ, ARPC5, RGS4,
RHOB, MELK, CXCL14, CAMK2N1, MMP7, FLT3, HMGA2, EIF1AY, QPCT, BBOX1, SLC47A1, TCN1, PLSCR4, CDH2, ATP8A1, CLIC1, TACSTD2, CRIP1, NR2F2, PEA15, CD44, DAXX, RPS4Y1, BAZ1A, LPAR1,
ADGRL4, LY86, TUBA1A, TFF1, SASH1, OLFM4, BEX1, HMG20B, NDN, IGFBP5, SERPINA1, SLC2A10, SNAP25, ITFG1, CRABP2, GTPBP8, AQP3, SEL1L3, GYPC, JCHAIN, RNF128, IFI16, TMSB15A, CD93, CELSR2,
NEDD9, CLDN8, LXN, ISYNA1, SMAGP, NME4, NRN1, SELENOT, TPM4, BLVRA, POLE2, DBI, COL6A3, IL20RA, PDLIM3, CYB5A, GSTO1, CCNE2, RNASE1, PCSK1, HMGCS1, PRDX3, ARHGEF3, LRRC17, SH3BGRL,
KCNJ2, TIMP1, SCNN1A, MSMO1, LDB2, CTSH, COG2, CDC42EP3, APOD, DPYSL2, SCGB2A2, SQLE, SEZ6L2, GALNT12, GGH, PRKD3, FN1, APOLD1, DNAJC12, AGA, AOC1, CDC25A, GREM1, VCAM1, CCNA2,
SGK1, HOXA10, GDF15, TNFRSF11B, GLRX3, CBR3, GPRC5A, ELOVL6, MGP, SAP30, GREB1, KCNJ16, VSNL1, RAPGEF5, PRKACB, HOXC6, PLIN2, DUSP6, PCLAF, PTK2, AHNAK, ESR1, CARHSP1, GRIA2, NUDT11,
CDCA4, CAPG, HOPX, AHR, LY96, MANSC1, CD200, CARTPT, KYNU, TYMS, MARCKSL1, MSLN, PLAAT4, PCNA, ZBTB38, DEPP1, TOP2A, BUB3, KLK6, LMNB1, SPOCK1

Down-regulated or lower (242):
ABCA1 ABCF3 ABCG1 ACAN ADA2 ADARB1 ADCY7 ADIPOQ AGPAT2 AK1 AKR1C1 AKR1C2 ALDH2 AMPD3 APBB2 APOB APOBEC3A ARAP1 ARHGEF12 AUTS2 BCL3 BHLHE40 BMP5 BSG BTG2
C5AR1 CADM1 CALCA CAPN1 CCL4 CCL8 CCP110 CD14 CD4 CDA CDC20 CDCP1 CDK5RAP3 CEBPA CFTR CGA CHAC1 CHST3 CIDEC CLGN COCH COL11A1 COL2A1 COL5A1 COL7A1
COL9A1 COL9A2 COMP CPT1A CREB3L2 CRISPLD2 CXCL5 CYC1 DFFA DHX29 DIP2C DPT DSP EDNRA EFHC1 EGFL6 EGR1 ELN ENAH EPS8L2 EXOSC10 FAM110B FHOD3 FLNA FOSB
FRS2 G0S2 GAB2 GLS GOLIM4 GPC3 GPM6B GRB7 GRK2 GRWD1 HERC5 HGS HSPA1A HSPA4L HSPA6 HUWE1 IDO1 IFIT2 IFNAR1 IFRD1 IFRD2 IKZF1 IL10RA IL11 IL18
IL1B ITGA6 ITGB4 KAT2B KIF2C KLHL21 KRT16 LAMB3 LAPTM4B LPL LRP12 LRPAP1 LRRC15 LRRC59 LRRN3 LUC7L3 LYPD1 MAMLD1 MAN2B1 MATN2 MCCC1 MECOM MED1 MLXIP MMP13
MMP3 MPP1 MPPED2 MRC2 NACC2 NAT10 NBPF10 NDRG1 NDUFV1 NFAT5 NFATC3 NGRN NLRP2 NOTCH1 NPC1 NR4A2 NUDC ODC1 OGT OLFML2B OSMR P2RY13 P4HTM PCDH9 PDE4DIP
PDZD2 PER3 PFKM PFN2 PIK3CD PITRM1 PLCG2 PLD3 PLEC PLEKHB1 PLXNB2 PMM2 PPP1R14B PRDX2 PRPF3 PRPF31 PRR7 PTPRZ1 RAMP1 RBP4 RCBTB1 REC8 RELB RHOD RIN3
RRAGD RRBP1 RUBCNL RUVBL2 SART1 SCGB1A1 SCRG1 SDC3 SEC16A SEMA3C SF3B2 SGCB SH3TC1 SIK1 SIRT3 SLC22A1 SLC3A2 SLIT2 SMTN SNRNP200 SNX7 SOS1 SPAG6 SPAG9 SPTBN1
SST STIP1 STK10 STK26 SUPT6H SUPV3L1 SYNM TATDN2 TCFL5 TENT4A TGFB3 THBS4 TIMP4 TLR2 TM4SF20 TMC5 TMEM164 TMEM259 TNFRSF10B TOB1 TOP2B TRAF3IP2 TREM1 TRPS1 TUBB2A
TUBB2B TXNIP UFM1 USP24 USP47 VAMP8 VPS37B VPS51 VPS72 WWP2 XK YTHDC1 ZNF331 ZNF395 ZNF423 ZSCAN18 ZZEF1

Gene set: GSK-1904529A
